Set: pralidoxime-5383
Species: Homo sapiens
Database: Harmonizome dataset CMAP Signatures of Differentially Expressed Genes for Small Molecules
Set type: small molecule perturbation
Association: gene-small molecule associations by differential expression of gene following small molecule perturbation
Measurement: gene expression by microarray

Increased expression (98):
ABHD2 ABI3BP ACRV1 ADAM23 ADCK2 AFAP1 AOC2 APP BMP5 C10orf95 C3 CAMK2G CDK13 CDK16 CFP CHN2 CLGN CNKSR2 COL11A2 COL5A2 COQ7 CORO7 CPQ CSTA CTNS
CYP2C9 DAGLA DCBLD2 DIO2 DMPK DOCK5 E2F4 ERN1 F9 FER FGF23 FGFR4 FN1 FSTL3 GJA4 GNAS GNG3 GPRIN2 GSPT1 H2BC15 HCAR3 HNF1A ICOSLG ITGB3 ITPR1
JAK2 KIF1C KLF6 LEFTY1 LIN7B LINC03124 LMAN1 LOC647070 MCC MDFI MEF2D MGAT5 MLNR MMP14 MYL4 NEURL1 NUP188 OPRL1 PCLO PDE3B PHOX2A PIDD1 PLA2G2A PLA2G6 PLAU
PLCB1 PLCB3 PLK4 PPFIBP2 PRDM14 PTN RAB6A RETN RGS2 RGS4 RHEB SBNO1 SCLY SF3A1 SIK3 SLC2A9 SLC35A2 SLCO1C1 SMG6 SSTR4 TLE2 TNFRSF17 TRMT44

Decreased expression (99):
- ACTL8 (actin like 8)
- ADAP2 (ArfGAP with dual PH domains 2)
- AKR1B10 (aldo-keto reductase family 1 member B10)
- ALPK1 (alpha kinase 1)
- APOD (apolipoprotein D)
- ARHGEF10L (Rho guanine nucleotide exchange factor 10 like)
- ARHGEF16 (Rho guanine nucleotide exchange factor 16)
- B4GALT2 (beta-1,4-galactosyltransferase 2)
- BCL11B (BCL11 transcription factor B)
- BRINP2 (BMP/retinoic acid inducible neural specific 2)
- BST2 (bone marrow stromal cell antigen 2)
- BTF3P12 (basic transcription factor 3 pseudogene 12)
- C19orf73 (chromosome 19 open reading frame 73)
- C1QTNF3 (C1q and TNF related 3)
- CAMK1 (calcium/calmodulin dependent protein kinase I)
- CAPN15 (calpain 15)
- CBL (Cbl proto-oncogene)
- CCDC25 (coiled-coil domain containing 25)
- CCDC9 (coiled-coil domain containing 9)
- CCNO (cyclin O)
- CHM (CHM Rab escort protein)
- CHRM3 (cholinergic receptor muscarinic 3)
- CLSPN (claspin)
- CPTP (ceramide-1-phosphate transfer protein)
- CYP4F11 (cytochrome P450 family 4 subfamily F member 11)
- DENND2B (DENN domain containing 2B)
- DGKE (diacylglycerol kinase epsilon)
- EFNA3 (ephrin A3)
- ELMO3 (engulfment and cell motility 3)
- ELOA2 (elongin A2)
- ERN2 (endoplasmic reticulum to nucleus signaling 2)
- ETNK2 (ethanolamine kinase 2)
- EXD3 (exonuclease 3'-5' domain containing 3)
- FLJ22184
- GARRE1 (granule associated Rac and RHOG effector 1)
- GCNT2 (glucosaminyl (N-acetyl) transferase 2 (I blood group))
- GEMIN8 (gem nuclear organelle associated protein 8)
- GJA9 (gap junction protein alpha 9)
- GNG4 (G protein subunit gamma 4)
- H2AC16 (H2A clustered histone 16)
- H3C2 (H3 clustered histone 2)
- HERC3 (HECT and RLD domain containing E3 ubiquitin protein ligase 3)
- IFI27 (interferon alpha inducible protein 27)
- IFI6 (interferon alpha inducible protein 6)
- INKA2 (inka box actin regulator 2)
- IRF2BP1 (interferon regulatory factor 2 binding protein 1)
- ITGA3 (integrin subunit alpha 3)
- LAMB3 (laminin subunit beta 3)
- LIN7A (lin-7 cell polarity scaffold A)
- LOC202181
- MDM4 (MDM4 regulator of p53)
- METTL16 (methyltransferase 16, RNA N6-adenosine)
- MITF (melanocyte inducing transcription factor)
- MRPS18C (mitochondrial ribosomal protein S18C)
- MTERF4 (mitochondrial transcription termination factor 4)
- MYO1E (myosin IE)
- NME5 (NME/NM23 family member 5)
- NPIPB15 (nuclear pore complex interacting protein family member B15)
- P3H1 (prolyl 3-hydroxylase 1)
- PAIP2B (poly(A) binding protein interacting protein 2B)
- PCDHGB5 (protocadherin gamma subfamily B, 5)
- PHC1 (polyhomeotic homolog 1)
- PRODH (proline dehydrogenase 1)
- PTPRCAP (protein tyrosine phosphatase receptor type C associated protein)
- RAB3A (RAB3A, member RAS oncogene family)
- RASSF1 (Ras association domain family member 1)
- RNF126P1 (ring finger protein 126 pseudogene 1)
- RPL23AP32 (ribosomal protein L23a pseudogene 32)
- RSPH14 (radial spoke head 14 homolog)
- RTL10 (retrotransposon Gag like 10)
- SALL2 (spalt like transcription factor 2)
- SAYSD1 (SAYSVFN motif domain containing 1)
- SCGB2A2 (secretoglobin family 2A member 2)
- SCHIP1 (schwannomin interacting protein 1)
- SLC16A6 (solute carrier family 16 member 6)
- SLC20A2 (solute carrier family 20 member 2)
- SLC44A1 (solute carrier family 44 member 1)
- SLC47A1 (solute carrier family 47 member 1)
- SLIT2 (slit guidance ligand 2)
- SNIP1 (Smad nuclear interacting protein 1)
- SPACA9 (sperm acrosome associated 9)
- SPINK4 (serine peptidase inhibitor Kazal type 4)
- SRD5A3 (steroid 5 alpha-reductase 3)
- STARD13 (StAR related lipid transfer domain containing 13)
- TENT5C (terminal nucleotidyltransferase 5C)
- TET3 (tet methylcytosine dioxygenase 3)
- TGFB1I1 (transforming growth factor beta 1 induced transcript 1)
- THBS3 (thrombospondin 3)
- TLN1 (talin 1)
- TMEM121 (transmembrane protein 121)
- TMEM212 (transmembrane protein 212)
- TRMT2A (tRNA methyltransferase 2A)
- UNC93B1 (unc-93B1 regulator of TLR signaling)
- VEGFB (vascular endothelial growth factor B)
- VPS39 (VPS39 subunit of HOPS complex)
- ZNF16 (zinc finger protein 16)
- ZNF35 (zinc finger protein 35)
- ZNF510 (zinc finger protein 510)
- ZNF573 (zinc finger protein 573)
